# Cerulenin

Organism: Homo sapiens
Source: Enrichr library LINCS L1000 Chem Pert Consensus Sigs
Set type: genes differentially expressed after treatment with a drug or compound
Resource: https://maayanlab.cloud/sigcom-lincs/#/Download

Up-regulated or higher (247):
PLIN2, TUBD1, BMP6, EIF5, SH3BGR, UNKL, TXNL4B, CPT1A, HILPDA, TDP2, MS4A6A, KCMF1, XBP1, IMPA2, FTL, TRIM16, MTHFD2, ALDH1A1, PDE8A, CLCA4, MLLT11, CLU, HSPA5, PLOD2, TKT,
KEAP1, SERPINH1, ARHGEF2, NMRK1, PSMD14, ABCC1, PTHLH, HSPA1A, PFN2, DNAJB9, PPP1R3C, C1S, FN1, INHBE, KCTD9, DDR2, BHMT2, HSPD1, LHFPL2, BAG2, PGD, SERPINB3, CBS, FGF2, NQO2,
PPBP, PCOLCE2, BCAS3, KYNU, GCLM, HERPUD1, PSMD10, RHCG, CYB5R4, GLIPR1, GBE1, FOSL1, SULT1A2, ZC3HAV1, SMOX, KRCC1, CDH2, STC2, S100P, BLVRB, ANPEP, CDK5RAP2, LYRM1, KRT6A, NR0B1,
CNOT4, DKK1, BAG3, POPDC3, TMEM268, CBR1, AHSA1, TXNDC9, NRCAM, TALDO1, AP1G1, COX7B, CDO1, GPI, ACAA2, NXT2, ATP6V1G1, SCPEP1, LRIF1, HSP90AA1, NIT2, HBD, SMAP1, SFN, BCL2L13,
CES1, SUPV3L1, ABCG2, HSPE1, SULT1A1, AKR1C3, UCHL1, PSAP, TMEM47, AKR1B1, FTH1, ATF5, TSPAN7, OSER1, CDC42SE1, PRDX1, HSPA8, ATP1A2, DIO2, ADCY7, HMOX1, COXFA4, SOD1, PSMA3, S100A9,
LY96, NUP50, MRPS30, HSBP1, PFDN4, SERPINB4, CHAC1, GGH, SPRR2B, UFD1, GLA, GCLC, GSTA1, SERPINB1, SPRR3, DDIT3, NPL, CABYR, S100A7, KRT5, SQSTM1, RAP2B, PDIA3, CRISP3, HTATIP2,
CD163, DNAJB1, KDM2A, MMADHC, MAP1LC3B, PRR4, TGFBI, PRKACB, CX3CR1, EMC3, ABCB6, CKS2, ABCC2, HSPA2, AKR1B10, MSRB1, CACYBP, NID1, TXNL1, SLC7A8, ADM, ASF1A, NQO1, DNAJA1, PSMB7,
AKR1C2, ABHD4, UBB, GABRE, G6PD, HSPH1, HSPA6, DNAJB4, MAFB, TF, PIR, ASNS, RXRA, CYP1B1, NDUFV2, COXFA4L2, MAFG, DSG3, DDIT4, UGDH, NCK2, RAB5IF, ALDH3A1, CYP4F11, CXCL12,
SLC7A11, PABPC3, KRT13, ME1, NOTCH3, AKR1C1, ECM1, RIT1, RAD23B, JMJD6, TXNRD1, GABPB1, PSMD11, MT1M, MKKS, SYNM, GSR, CHORDC1, HHIPL2, CTSL, TENT5A, OPN3, FOXD1, EPHX1, MXI1,
AK4, ABHD3, CHIC2, FZD10, HSPA13, TRIB3, DENND1B, TXN, HSPB8, CYP4F3, MRPL18, SOWAHC, CBR3, BTG1, IFRD1, GHITM, LYPD3, SLC3A2, ABCC3, KDM3A, GPX2, TFPI

Down-regulated or lower (248):
ABCF1, ADAMTS1, ADARB1, ADGRE5, ADGRF5, ADRB2, AHNAK2, ALCAM, AMD1, AMDHD2, ANOS1, ANXA3, APOLD1, AREG, ARHGAP29, ARHGDIB, ARID5B, ARL4C, ARMCX1, ASRGL1, ATP5F1D, BASP1, BCL2A1, BCL7A, BHLHE40,
BIRC3, BMP2, CAPG, CCL2, CCL20, CCN1, CCN3, CCNB2, CCND2, CD40, CD81, CD83, CDC25B, CDH6, CEBPD, CHCHD7, CKB, CLDN3, CLIC5, CNDP2, COL10A1, CPA3, CRIP1, CRIP2, CST6,
CTSH, CUTA, CX3CL1, CXADR, CXCL1, CXCL10, CXCL11, CXCL14, CXCL2, CXCL3, CXCL9, CYP4B1, DDX21, DDX60, DEGS1, DHCR24, DKK3, DMD, DNM3, DPT, DPYSL3, DRAM1, DSG1, DUSP10, EFNB2,
EGR3, EHF, EREG, ETS2, EXOSC7, EXPH5, EZR, F3, FAAH, FAM107A, FAM3C, FAP, FARP1, FBLN1, FILIP1L, FLG, FOSB, FUCA1, GADD45B, GBP1, GPM6A, GPNMB, GPR183, GPRC5B, GRAMD2B,
GUCY1A1, HES1, HOPX, HOXB6, HPGD, ICAM1, IFI27, IFI44L, IFI6, IFIT1, IFITM1, IFITM2, IFITM3, IFT57, IL32, INHBA, INSIG1, IRS1, IRS2, ISG15, ITGA3, KCNN2, KDELR3, KLF5, KLF6,
KRT7, L1CAM, LAMC2, LAMP3, LAMP5, LDHB, LGALS1, LGALS4, LIMA1, LMO3, LRIG1, LUM, MAGED1, MEIS1, METRN, MFAP5, MGLL, MGP, MX1, MX2, MXRA5, MYBL1, MYRF, NAV2, NEDD9,
NFKBIA, NLRP2, NNMT, NPY, NT5E, NTM, NUAK1, NXN, OAS3, OLFM4, PCCA, PDE9A, PDLIM2, PDP1, PEG10, PER1, PKIG, PLA2G15, PLA2G7, PLAU, PLLP, PNMA2, PRSS21, PRSS8, PTCH1,
PTGDS, PTGER4, PTGS2, PXDC1, RAB11FIP1, RAB25, RAB40B, RAMP1, RELB, RFTN1, RGCC, RGS1, RGS13, RGS2, RNASE1, RNF144A, RNPS1, RPS6KA2, RRS1, SCEL, SCG2, SDC4, SEMA3A, SFTPB, SGK1,
SIK1, SLC12A8, SLC1A1, SLC25A4, SLC34A2, SLC39A8, SLC43A3, SOD2, SOX4, SOX9, SPARC, SPOCK2, SPON1, SPON2, SPRED2, SPRY1, SQLE, SST, ST3GAL5, ST6GALNAC5, TACSTD2, TAGLN2, TESC, TFPI2, TFRC,
TGM2, THY1, TIMM9, TIPARP, TM7SF2, TMC5, TMEM100, TMEM45A, TMPRSS3, TNFAIP3, TNFSF10, TNS3, TOP2A, TPSAB1, TPSB2, TSPAN12, TSPAN8, TUBA1A, TYRP1, WFDC2, ZBED2, ZDHHC11, ZFP36L2
